Organism: Homo sapiens
Source: Harmonizome dataset Tahoe Therapeutics Tahoe 100M Perturbation Atlas
Set type: drug perturbation
Association: gene-drug perturbation associations by differential expression of gene following drug perturbation
Measurement: gene expression by RNA-seq

Increased expression (100):
AKAP12, GPRC5A, SDK1, FAM13A, NAMPT, HIF1A, PTMA, ELL2, SMAD3, ITGA2, MT2A, HSPA5, SERPINE1, UBR5, MYH9, BHLHE40, B2M, RPS3, NAP1L1, RPS6, KDM3A, ENO1, TMSB10, PDK3, NPM1,
PLOD2, STAT1, FLNB, HNRNPA2B1, PRELID2, TIMP1, RPS12, HSP90AB1, ANGPTL4, AHNAK, TMSB4X, FAM107B, RPS19, AGAP1, ESYT2, RPL37A, KTN1, NGLY1, SLC6A6, APBB2, H1-0, RPS8, TRIO, APP, FTL,
RIOK3, DYNC1H1, RPS21, NAV2, TFPI2, MTSS1, HSPA8, ITGB1, FHIP1A, GPAT3, MXI1, RPL11, PTK2, OS9, MEF2A, HNRNPU, PARP8, OGA, ADD3, APLP2, PARP14, SAMD9, RARB, LRRFIP1, AMPD3,
ASPH, RPL4, TNIP1, MACF1, RPL36, DHRS3, PIAS2, RPL32, LDHA, SLC5A3, CDCP1, CXCL8, HSP90AA1, SOD2, KIF5B, FAM20C, BNIP3L, RPL23, RPL34, SFTPA2, RPL35A, UBA6, BZW1, RPS17, NFE2L1

Decreased expression (100):
- P4HB (prolyl 4-hydroxylase subunit beta)
- LOX (lysyl oxidase)
- IGFBP3 (insulin like growth factor binding protein 3)
- PHLDA1 (pleckstrin homology like domain family A member 1)
- CD44 (CD44 molecule (IN blood group))
- SEC31A (SEC31 homolog A, COPII component)
- USP34 (ubiquitin specific peptidase 34)
- CD55 (CD55 molecule (Cromer blood group))
- HERC4 (HECT and RLD domain containing E3 ubiquitin protein ligase 4)
- ARIH1 (ariadne RBR E3 ubiquitin protein ligase 1)
- MYC (MYC proto-oncogene, bHLH transcription factor)
- ANKRD28 (ankyrin repeat domain 28)
- ABL2 (ABL proto-oncogene 2, non-receptor tyrosine kinase)
- SIPA1L1 (signal induced proliferation associated 1 like 1)
- EGR1 (early growth response 1)
- ZCCHC7 (zinc finger CCHC-type containing 7)
- DPYD (dihydropyrimidine dehydrogenase)
- AKAP9 (A-kinase anchoring protein 9)
- MON2 (MON2 regulator of endosome-to-Golgi trafficking)
- COPA (coat protein complex I subunit alpha)
- BLZF1 (basic leucine zipper nuclear factor 1)
- BPTF (bromodomain PHD finger transcription factor)
- ZSWIM6 (zinc finger SWIM-type containing 6)
- CSGALNACT1 (chondroitin sulfate N-acetylgalactosaminyltransferase 1)
- FTH1 (ferritin heavy chain 1)
- GLCCI1 (glucocorticoid induced 1)
- AADAC (arylacetamide deacetylase)
- ANKRD17 (ankyrin repeat domain 17)
- OSMR (oncostatin M receptor)
- HM13 (histocompatibility minor 13)
- SEMA3A (semaphorin 3A)
- VMP1 (vacuole membrane protein 1)
- TNNC1 (troponin C1, slow skeletal and cardiac type)
- GFPT1 (glutamine--fructose-6-phosphate transaminase 1)
- GOLGA4 (golgin A4)
- MBD5 (methyl-CpG binding domain protein 5)
- SEC24A (SEC24 homolog A, COPII component)
- MRPS6 (mitochondrial ribosomal protein S6)
- DDIT3 (DNA damage inducible transcript 3)
- NTN4 (netrin 4)
- EHBP1 (EH domain binding protein 1)
- NHS (NHS actin remodeling regulator)
- NF1 (neurofibromin 1)
- ARF4 (ARF GTPase 4)
- EGFR (epidermal growth factor receptor)
- ERN1 (endoplasmic reticulum to nucleus signaling 1)
- RAP1B (RAP1B, member of RAS oncogene family)
- ZBTB20 (zinc finger and BTB domain containing 20)
- RABGEF1 (RAB guanine nucleotide exchange factor 1)
- IL1R1 (interleukin 1 receptor type 1)
- MKLN1 (muskelin 1)
- SCFD1 (sec1 family domain containing 1)
- SRP54 (signal recognition particle 54)
- RNF24 (ring finger protein 24)
- HNRNPC (heterogeneous nuclear ribonucleoprotein C)
- RAB5A (RAB5A, member RAS oncogene family)
- HMGA2 (high mobility group AT-hook 2)
- ATF7 (activating transcription factor 7)
- SYT1 (synaptotagmin 1)
- KDELR2 (KDEL endoplasmic reticulum protein retention receptor 2)
- PITPNC1 (phosphatidylinositol transfer protein cytoplasmic 1)
- TTC3 (tetratricopeptide repeat domain 3)
- VIM (vimentin)
- RBMS3 (RNA binding motif single stranded interacting protein 3)
- VRK2 (VRK serine/threonine kinase 2)
- GNB1 (G protein subunit beta 1)
- HDLBP (high density lipoprotein binding protein)
- GREB1L (GREB1 like retinoic acid receptor coactivator)
- ZNF609 (zinc finger protein 609)
- GPATCH2L (G-patch domain containing 2 like)
- DENND4A (DENN domain containing 4A)
- IARS1 (isoleucyl-tRNA synthetase 1)
- MYADM (myeloid associated differentiation marker)
- CALU (calumenin)
- YME1L1 (YME1 like 1 ATPase)
- ATM (ATM serine/threonine kinase)
- DSCAM (DS cell adhesion molecule)
- FNIP1 (folliculin interacting protein 1)
- NABP1 (nucleic acid binding protein 1)
- KYNU (kynureninase)
- LRRC49 (leucine rich repeat containing 49)
- NCOA7 (nuclear receptor coactivator 7)
- CDK13 (cyclin dependent kinase 13)
- MCL1 (MCL1 apoptosis regulator, BCL2 family member)
- PTPRK (protein tyrosine phosphatase receptor type K)
- MSRB3 (methionine sulfoxide reductase B3)
- ATG7 (autophagy related 7)
- KSR1 (kinase suppressor of ras 1)
- ARHGAP24 (Rho GTPase activating protein 24)
- MYO9A (myosin IXA)
- STRN3 (striatin 3)
- RAB7A (RAB7A, member RAS oncogene family)
- RAB1A (RAB1A, member RAS oncogene family)
- STXBP5 (syntaxin binding protein 5)
- WASF2 (WASP family member 2)
- GOLGA3 (golgin A3)
- MORF4L2 (mortality factor 4 like 2)
- GLIS3 (GLIS family zinc finger 3)
- IQGAP1 (IQ motif containing GTPase activating protein 1)
- SUPT3H (SPT3 homolog, SAGA and STAGA complex component)

Gene list: Clofarabine_NCI-H1792
Clofarabine perturbation in NCI-H1792 cell line (Tahoe Therapeutics)
